Organism: Homo sapiens
Source: Enrichr library RNAseq Automatic GEO Signatures Human
Set type: genes differentially expressed between conditions of a GEO RNA-seq study

Up-regulated or higher (250):
ABTB3, AC009950.1, ACE, ADAMTS1, ADAMTS4, ADAMTS9, ADAR, ADGRF5, ADRA2B, AEN, AMOTL1, ANGPT2, ANKFY1, AP1S2, APOL1, APOL2, APOL3, APOL6, AREG, ATP1B3, ATP2B1, B2M, BATF2, BIRC3, BMP2,
BST2, BTN3A1, BTN3A3, CASP1, CBLN2, CCNA1, CCNL1, CCRL2, CD34, CDCP1, CDKN2C, CFLAR, CH25H, CHST1, CHST15, CIMAP1B, CLVS2, CMPK2, CMTR1, CTC1, CTSS, CXCL10, CXCL11, DDX60, DDX60L,
DHX58, DNAH8, DSP, DTX3L, DUSP5, DUSP6, E2F7, E2F8, EIF2AK2, ELOVL6, EPSTI1, ESX1, ETS2, FLT1, FST, GBP1, GBP3, GBP4, GCH1, GCOM1, GIMAP2, GIMAP4, GIMAP6, GMPR, GNG11,
GPRIN3, GPSM2, GSDMC, GSDMD, GTPBP1, HELZ2, HERC5, HERC6, HES7, HLA-A, HLA-B, HLA-C, HLA-F, HLA-H, HOPX, HOXB6, IFI27, IFI35, IFI44, IFI44L, IFI6, IFIH1, IFIT1, IFIT2, IFIT3,
IFIT5, IFITM1, IFITM3, IFNB1, IL15RA, IL33, IL7R, INSYN2B, IRF1, IRF7, IRF9, ISG15, ISG20, KANK1, KLF5, KRT6A, KSR1, LAP3, LDLR, LGALS3BP, LGALS9, LIMK2, LPIN1, LRCH1, LY6E,
MAP2, MEF2C, MEOX2, MLKL, MOV10, MX1, MX2, MYD88, MYEOV, N4BP1, NAV2, NAV3, NDUFS7, NID2, NLRC5, NMI, NMU, NOS3, NPC1, NPNT, NUTM2E, OAS1, OAS2, OAS3, OASL,
OGFR, OSBPL3, P2RY1, PALD1, PARP10, PARP12, PARP14, PARP9, PATL1, PCDH12, PCDH17, PDE1C, PDE4B, PDE7B, PDZD2, PHF11, PIK3R1, PKM, PLEKHA4, PLEKHG1, PLPP3, PLSCR1, PML, PNPT1, PPM1K,
PPP1R16B, PRR16, PSMB8, PSMB9, PSME2, PTGS2, PTP4A3, RAB3C, RALGAPA2, RALGPS2, RAPGEF5, RASGRF2, RASGRP3, RGS4, RIGI, RNF213, RSAD2, RSPO3, RTP4, SAMD9, SAMD9L, SAMHD1, SAT1, SECTM1, SEMA3A,
SHFL, SLC15A3, SLC16A6, SLC18B1, SLC25A28, SOCS2, SOX7, SP100, SP110, SPATS2L, SPDL1, SPRY4, SRFBP1, STARD8, STAT1, STAT2, STRIP2, TAP1, TAP2, TBX18, TDRD7, TENT5A, TFPI2, THEMIS2, THRB,
THSD7A, TM4SF18, TMEM140, TNFSF10, TRIM14, TRIM21, TRIM22, TRIM38, TRIM5, TRIM69, TSPAN5, TYMP, UACA, UBA7, UBE2L6, UNC93B1, USP18, XAF1, XIRP2, ZC3H12C, ZC3HAV1, ZCCHC2, ZDHHC13, ZNF438, ZNFX1

Down-regulated or lower (250):
CD109, RAI14, IARS2, SKIL, PTX3, EEIG2, CCNI, EPHB2, CLIC1, SULF1, TNFSF15, PNRC1, MYH10, AJUBA, FAT1, ITGA5, DCHS1, PLP2, DKK3, LRRC8A, HMCN1, AGTPBP1, EEF1B2, F2R, CNN2,
HTR1B, TAGLN, GPR176, TXNRD1, SLC6A8, SLIT2, REXO2, CD9, CCPG1, JUND, AHNAK2, SRPX2, STX2, ENAH, SNCA, CXADR, CLIC4, CARD11, ANKRD50, PDLIM5, SMARCA1, ZMAT3, HHIP, F2RL1, DSEL,
SACS, SERPINE1, TRPS1, DPYSL2, PLS3, EML1, BGN, POSTN, LAMC1, SDC2, SLC26A2, KRT7, GLIPR1, LAMP3, PTPN13, GDF6, ROR1, CYFIP2, DSTN, HEXB, NNT, NT5DC2, TLN1, SPECC1, SCPEP1,
BACE2, CALD1, TGFB2, ITGA2, ILK, DNAJC3, PRSS23, BPGM, GSTM3, ABCA2, CACNA2D1, PDGFB, RHOQ, RP11-572P18.1, FAM114A1, CCL2, PPP1R3B, TXNRD2, FERMT2, SEL1L, PTMS, GBE1, NTN4, MMP14, GNS,
EEF1A1, C12orf75, NAP1L1, LRRC75A, EPB41L1, FLNA, ITGB4, LRPAP1, CPT1A, KIRREL1, KANK2, FAM20C, SLC7A11, TANK, COL25A1, PARVA, COL6A1, PNMA2, CCND2, FBN1, PLOD1, C5orf46, SPOCD1, ACO1, CHSY3,
CDH13, CCN2, TP53, VCL, QARS, FLNB, DIXDC1, MXD1, MAN2A1, CCNG1, PREPL, CFAP36, GLCE, PGM2L1, ADAM23, THBS1, GLIPR2, FILIP1L, COL5A1, CLDN1, IGFBP7, FBLIM1, PALMD, PLXNA4, MT-CO3,
FRMD6, FEM1B, NCS1, CLCN3, EDIL3, RP1-152L7.5, STK38L, NLGN4Y, FEZ1, UGP2, FBXO32, MYL9, FBLN5, SPOCK1, LTBP1, CPD, EIF3L, ABI3BP, FBN2, H4C5, GALNT10, CDH2, EIF4B, MAP1B, PTGFRN,
H4C6, EFEMP1, LTBP2, ENC1, IL13RA1, TGFBI, ACTN1, LPP, MICAL2, ART4, SLC7A2, ADTRP, MTURN, VIM, CD151, NQO1, MMP2, NUCB2, FAR2, COL4A2, TXNDC5, HTRA1, CTHRC1, FGD4, ITGAV,
SERTAD4, MSRB3, PLAU, EDN1, BAG2, TNFRSF10D, PRKCA, TPM1, GFPT1, RAB23, PMEPA1, ARHGDIB, PALLD, NPC2, CCDC85A, AMTN, TOX, FN1, PTPMT1, COL5A2, GPR161, DIAPH3, CXCL8, PTTG1IP, TCIM,
LOXL2, PTPRF, TPM2, COL12A1, NIBAN1, PFKP, NEXN, ACVR1, REEP3, MYH9, TUBA1A, SYNC, ARL6IP5, TM6SF1, RELN, CRIP2, ME1, UCHL1, SLC39A10, SLC30A1, VCAN, TACSTD2, FSTL1, NRG1, CRIM1

Gene set: Dual Orientia Tsutsugamushi Huvec GSE139498 2
Study: GSE139498
